Organism: Homo sapiens
Source: Harmonizome dataset CM4AI KOLF21J CRISPRi Gene Perturbation Atlas
Set type: gene perturbation
Association: gene-gene perturbation associations by differential expression of gene A following perturbation of gene B
Measurement: gene expression by RNA-seq

Increased expression (240):
MIGA1, MAP1A, RIN1, GPA33, IL17D, H2BC8, CD276, IDH2, SACK1B, SCGN, SPINK6, SCGB3A1, PDIA2, GLUD2, PKP1, HGD, HES7, CHRNG, NAPSA, MYBPHL, ZNF92, ZNF90, FFAR2, KBTBD11, SCARA5,
SLC22A16, NCBP2L, SLCO1B3, SRL, MAMSTR, GPR75, LY86, PCDHGB3, C8orf48, ZNF185, ACVRL1, C11orf86, CXCL2, TRPV6, CYP1B1, SFTPB, GNAT3, USP50, C1orf141, TMEM217, TNIP3, ALPK2, PLXNB3, EPC2, GJA10,
GJB5, GJB3, AADACL3, DSG3, OLIG2, ASB14, NFAM1, TUBB1, TNFSF13, CPB2, FAM153A, CIMIP2C, PCDHGA9, TNFRSF11B, ST6GALNAC2, MAN2C1, PNLIPRP3, PNLIPRP1, TRPC7, SIM1, ACER3, POM121L2, FMOD, TAF9B, DDC,
ALDOB, SPEGNB, FAM240A, LRRC8C-DT, CPNE8-AS1, ANKRD42-DT, SMIM35, GSG1L2, IHO1, ELOA2, AJM1, LOC122539214, CYBC1, PDF, C1QTNF9B, PIWIL1, PIWIL3, MYOT, SEMA3C, CFAP45, NPIPB9, CATSPER1, ANXA10, GUSB, TRIM60,
PTPRG, KLHL36, CCR7, CCR8, MYPN, LY6K, ATP4B, CSAG3, HSD11B1L, ACE2, GDF9, FGFBP1, STARD6, ALG10B, SBSN, CLDN24, ECT2L, TMEM82, SLC40A1, LCN2, KLHL41, KAZALD1, HPD, TDRD10, NIPAL4,
SLC6A12, SLC6A13, IL36R, POU2AF1, KCTD21, CCDC27, CYP1A1, CYSLTR1, APOB, GAL3ST2, ICMT, SBDS, OPRK1, ACCSL, CSTA, MYBBP1A, GPR12, KLHL1, CLRN2, KRT222, FAM209A, ODF4, SH2D1A, MOS, CYTH4,
TRIM7, RFC2, NYX, LGALS14, GBX1, LMX1B, SMPD1, C22orf31, BEX4, RGS8, SLC38A8, TTC9B, APBB1IP, FOXE1, SERPINA5, IL11, IL1A, COL6A5, NT5DC4, MORN5, PLA2G12B, DLX5, PRH2, GALNTL5, EPHB3,
OR6B1, ZNF641, OR4M2, PTGS1, PF4V1, NTAN1, PADI1, SLC37A2, GREM1, HTR4, TMEM52B, CPLX3, WFDC11, RAMP1, EXOC3, TLDC2, SPACA1, PANO1, NABP1, SYNGR1, ELL3, MEIG1, SP6, SYNRG, CLCNKA,
CDH8, WDFY4, PTGDS, ASGR2, DNAJC25, ACSM4, IL12A, ANKRD62, PLEKHS1, PLA2G4A, SPINK14, NUTM2D, NUTM2B, MUC22, SVIL, LRRC38, IL10RA, OR51I2, MMP20, CHAD, TMEM86A, B3GNT8, CEP76, CPO, CDC42EP3,
GSN, KIF26B, TMEM151B, THRB, ARID5A, DIP2B, CWC27, EVC2, HMCN1, DSC3, ALYREF, NINJ1, CARD10, SLC1A2, MKRN2

Decreased expression (104):
MKX, FICD, CHP2, SPMIP6, CLUL1, CASP8, ADAMTS4, PTX3, SLC35D3, MED20, RENBP, ANKRD29, PDLIM1, CD200R1L, SH3BGRL2, B3GNT3, RHD, LATS2, RLN1, WSB1, ELK4, CA9, H2BC10, FSD2, GRHL3,
LDHD, SAMD11, ACSL1, GOT1, STMN2, HTRA3, VGLL3, PANK4, PLPPR3, MARCHF10, CYP2S1, FBXW10, HRH4, COL4A3, MYCBP, NDRG1, COX7A2, CCDC13, COL6A6, RPS6KC1, ARID4B, AGA-DT, GPC3, NUTM1, SLC47A1,
MRAP, GABRR2, TMEM139, CNGB3, PCSK4, FSHR, SERPINB9, TICRR, AGER, TMEM31, ZNF414, CDH24, SLC38A3, LDLRAD2, APOBEC3G, CEP350, SLA2, CLK3, TRAF3IP3, ICAM1, SGCZ, NPB, CHST2, NAA25, MAP2K7,
HLA-DPA1, URGCP, CERCAM, KPNA2, UPK2, ERGIC1, LRRC26, MGST1, ITGA3, PIAS4, THAP4, MRPS17, SMARCD3, INTS4, B4GAT1, SPMIP9, JAZF1, XRCC4, LCTL, SAT2, STEAP1B, FGGY, GMDS, MAOB, GUCY1B1,
ATP23, RELT, ACTR5, ELOB

Gene set: TRIB3
tribbles pseudokinase 3. The protein encoded by this gene is a putative protein kinase that is induced by the transcription factor NF-kappaB. The encoded protein is a negative regulator of NF-kappaB and can also sensitize cells to TNF- and TRAIL-induced apoptosis. In addition, this protein can negatively regulate the cell survival serine-threonine kinase AKT1. Differential promoter usage and alternate splicing result in multiple transcript variants. [provided by RefSeq, Jul 2014] (NCBI Entrez Gene Database, 57761)
